PTRH1
Homo sapiens, Enrichr library LINCS L1000 CRISPR KO Consensus Sigs

Set type: genes differentially expressed after knockdown, knockout, mutation or overexpression of the named gene
Resource: https://maayanlab.cloud/sigcom-lincs/#/Download

Up-regulated or higher (245):
ABCB1, ACKR3, ACYP2, ADD3, ADGRG6, AGTPBP1, AHR, AKAP7, ALDH1A1, ANPEP, ANXA1, ANXA3, AOX1, AP1G1, AQP1, ARMCX3, ARPC2, ARPC3, ASAP2, ASPA, ASRGL1, ATF3, ATP5F1E, ATP5MG, ATP8B1,
BASP1, BAZ2B, BCAS1, C3, CCL20, CCNG1, CD4, CDH2, CDKN1A, CEBPB, CELSR2, CEMIP, CHN2, CLDN10, CLEC11A, CLU, COL15A1, COX4I1, CPVL, CST3, CSTA, CX3CR1, CXCL1, CXCL6, CXCL8,
CYBA, CYP1A1, DEFB1, DHRS2, DHRS9, DIAPH1, DIP2A, DLK1, DNAJB4, ELF1, ELF3, ELOVL2, EMX2, EOGT, EPCAM, ERLIN2, ESR1, EVI2A, F2R, FAM171A1, FBN2, FCN1, FOSB, FPR1, FRMD4B,
FYB1, GALNT6, GAPDH, GNAS, GNG11, GPX2, GREB1, GSS, HBB, HEXB, HOXC4, HOXC6, HSPA2, HSPB8, HTRA1, IGF1, IL1RN, IL6ST, ITIH5, KAZN, KCNJ15, KCNJ16, KLF4, KLK10, KLK11,
KRCC1, KRT23, LACTB2, LAMB1, LARP6, LCN2, LDB3, LEFTY1, LMO2, LPAR6, LSM5, LXN, LYZ, LZTS3, MAFB, MAL, MANSC1, MAP1LC3B, MEF2C, METTL5, MNDA, MOBP, MORC4, MPDZ, MSLN,
MT2A, MUC16, MYH10, MZT2A, NAP1L1, NAT1, NBPF10, NOTCH2NLA, NPAS2, NPY1R, NR2F2, OLR1, PABPC3, PCM1, PDZK1, PEG3, PERP, PFDN4, PHLDA1, PIGP, PIGT, PIK3IP1, PITPNC1, PLAT, PLK1,
PLLP, PPBP, PPM1H, PRKCQ, PRNP, PROM1, PRR11, PRRG1, PTHLH, PTK2, QPCT, RARRES1, RBP4, RGS10, RNASET2, RNF167, RPL26, RPL35, RPL35A, RPL36, RPS25, RPS27L, S100A10, S100A11, S100A12,
S100A4, S100A8, S100A9, SAMD4A, SAT1, SCML1, SERPINA1, SERPINA3, SERPINA5, SERPINF1, SF3B5, SFXN3, SGK1, SHTN1, SLC15A2, SLC16A4, SLC29A3, SLC2A10, SLC31A2, SLC44A1, SLC44A4, SLC6A14, SLCO3A1, SMC1A, SNRPG,
SORBS1, SPARC, SPRR3, SPTAN1, SQOR, SVIL, SYNGR3, TACSTD2, TARBP1, TBC1D8, TCF7, TCN1, TFF1, TFPI, TFPI2, TGFA, TGFBR3, THBS1, TIMM8B, TLR4, TMBIM4, TNFAIP3, TNFAIP6, TNFRSF10B, TNFSF10,
TOB1, TPPP3, TRAPPC2, TRIM29, TSPAN1, TXN, TXNDC9, TXNIP, TYROBP, UCP2, VAMP8, VAV3, VCAN, VNN1, WASHC3, WFDC2, WIPI1, YPEL5, ZNF160, ZNF721

Down-regulated or lower (246):
LHFPL2, SFTPD, SIRT3, SLC6A8, DLGAP5, DDR2, LY6D, ALG8, LMO4, PBXIP1, CD320, PAPSS1, TMEM45A, KDM5D, AMDHD2, ASNS, GNA11, SPINK5, ID3, IGHMBP2, TNFRSF17, LMO3, PFKL, PAK1, NFATC3,
LPIN2, CTSE, CDC20, FASN, ZDHHC6, TYMP, PON3, GOLIM4, RFTN1, COLEC12, MRPS12, RBM34, AEBP1, SNX7, SLC25A1, CHI3L1, PAX5, FGG, ALOX5AP, CXCL13, EPHB6, GSTA4, SPINK1, SGSM2, ST3GAL5,
KIFAP3, CDK14, CPEB1, SMCO4, ENO2, PEG10, PI4KA, EIF1AY, TPSB2, HSD17B2, PTP4A3, SCGB1D2, LYST, MZB1, C1S, KANK2, CD40, PNMA2, PGC, POSTN, ABLIM3, SERPINE2, MGP, RXRA, CDH3,
CDK5RAP3, KLF13, TRIB2, XK, GAL, HPGD, HAPLN1, DSC1, JCHAIN, ALCAM, DHCR7, BEX3, DHRS11, STAP1, SMYD3, CCN3, CALML5, MAPK1, IGLL1, ARL4A, ASL, STK26, FADS2, ENPP2, EPS15,
TMEM158, FGA, TBL3, ATP7A, CXCL9, SLC7A7, FOLR1, ATP6V1D, FGB, HOPX, GSPT1, TCF4, LTF, CYB5A, SFTPA2, CUL1, CCR10, ARNT2, CTSZ, TOP2A, FLG, PFKM, GBE1, CFH, MCM2,
PAPSS2, CHKA, LAP3, LY6E, BEX1, NUSAP1, MAGEA3, TENT4A, ID1, ZEB1, GJA1, SMAD1, LRIG1, TRIM37, C1QA, MRTFB, MALL, NR2F1, MCM3, FAM3C, SPRY1, ZNF589, SOCS2, RIMS3, MEST,
SMCHD1, BSG, DUSP5, CD59, AKR1B10, SLC26A3, WDR7, HLA-DPB1, KRT16, USP7, GALNT10, VPREB3, GLOD4, GALNT7, FARSA, RAB8A, MSMO1, BOP1, SRD5A1, LUC7L3, E2F2, SFTPB, PRSS3, DPYD, SLC16A1,
LUM, POU2AF1, PUF60, SPRED2, METRN, UBE2S, PMEL, CA2, PACSIN2, MAOB, C1QB, ACADM, PLEKHM1, EIF2AK1, FABP7, SFTPC, TPD52, GOLM1, DUSP2, MAN2C1, THOC6, SNCA, PLPP3, TMEM259, FCER2,
PMP22, DEPP1, CHCHD3, KRT1, ACOX2, SLC4A4, DNAJA3, NES, PDK3, SSBP2, CA9, ORM1, CHST2, C1R, EPHX2, IL13RA2, MELK, BCAT2, NDUFS6, TARP, FZD5, EXTL2, RANBP1, BCHE, CP,
ACTN1, CNN3, OPN3, UBE2M, SRSF1, FOXN3, GLS, PTN, ALDH2, ACSL5, MXI1, TPSAB1, SULT1C2, CD79A, PDGFRA, DHRS1, PGGHG, DGCR2, ORC1, PAFAH1B1, IL11RA
